CPC010 VCAP 24H-t5835550-10.0
Homo sapiens, Enrichr library LINCS L1000 Chem Pert

Set type: genes differentially expressed after treatment with a drug or compound
Resource: https://clue.io/

Up-regulated or higher (15):
- ABCF3 (ATP binding cassette subfamily F member 3)
- ALG12 (ALG12 alpha-1,6-mannosyltransferase)
- ANKRA2 (ankyrin repeat family A member 2)
- ASF1A (anti-silencing function 1A histone chaperone)
- CADM4 (cell adhesion molecule 4)
- CCDC33 (coiled-coil domain containing 33)
- CCDC40 (coiled-coil domain 40 molecular ruler complex subunit)
- CEP68 (centrosomal protein 68)
- CLU (clusterin)
- DAXX (death domain associated protein)
- ENSA (endosulfine alpha)
- GNA15 (G protein subunit alpha 15)
- LGI1 (leucine rich glioma inactivated 1)
- MIA2 (MIA SH3 domain ER export factor 2)
- OXA1L (OXA1L mitochondrial inner membrane insertase)

Down-regulated or lower (15):
GATA3, AAK1, ATN1, KRT31, CRY2, NTRK2, BDH2, CTSE, AOX1, KRIT1, OR2J3, RELB, SPICE1, E2F4, AKAP13
